Organism: Homo sapiens
Source: Enrichr library LINCS L1000 Chem Pert Consensus Sigs
Set type: genes differentially expressed after treatment with a drug or compound
Resource: https://maayanlab.cloud/sigcom-lincs/#/Download

Up-regulated or higher (245):
PTCH1, DSG2, ENC1, SLC39A8, ABL1, JAG1, TLE1, AK4, CX3CL1, ZCCHC24, CD58, BCL7A, PROM1, ALDH1A3, IRS1, IGFBP5, LAMB1, BIK, AKR1B10, CDKN1B, COL9A3, TFAP2C, PLXNB2, MMP12, NLRP2,
MYRF, CAVIN1, NFATC4, RHOBTB3, SERPINE1, FAM171A1, RAB40B, KRT17, PDLIM4, THBS4, TGFB2, S100P, CLDN4, LPAR1, TNFRSF10B, SFRP1, APOD, TGFB1I1, NDRG1, KLF5, CCNG1, ACKR3, CSGALNACT1, PFKP, SNAP23,
AKR1C1, TFPI2, CTSK, IKZF1, ZHX2, GSTM3, ERAP2, PLLP, MFAP5, GOLIM4, TCN1, MAGEA3, ARHGEF2, AUTS2, CRABP2, RBP4, EEIG1, CDA, TES, WIPF1, MMP14, ACTG2, CA12, COL4A5, EMILIN1,
MMP10, IL2RG, GOLGA8A, LEF1, SYNM, BLNK, GALNT12, TMEM45A, DGKD, PYGB, TUFT1, TGIF1, LAMC2, SNAI2, HOXB7, ARHGEF40, ADORA2B, NUPR1, COL17A1, TFF1, GOLM1, TSPAN8, PRKACB, IGFBP3, RGCC,
CCNE2, MGLL, DMD, SLC2A1, PXDC1, TRAF5, MMP3, IDH2, OSR2, SRPX2, MAGEA6, LY75, GPX2, MMD, ZFP36L2, MMP1, PRKD3, MMP7, KANK1, SNX7, TGFBI, MXI1, WSB1, SNAP25, CCNB1IP1,
CHN1, KLHL21, MYLK, LOXL2, PLAU, CNN1, CALD1, FGFR3, MLXIP, TRIM29, SLC1A4, ASS1, COL6A2, BNIP3, RIPK4, HILPDA, LOXL1, IGF2BP3, ADM, RNF167, DGKA, VPS51, ITPKB, PLPP3, SPARC,
DHRS3, CRISP3, FCGBP, EFNA3, SPRY2, VNN1, DDIT4, KLF9, HEPH, AMPD3, CLIP2, IGSF3, RIPK2, PHLDA2, PELI1, PDIA3, WIPI1, GPSM2, INAVA, TPBG, FEZ1, PCSK5, TNC, VPS28, PFKFB3,
OLFM4, MTUS1, CRABP1, TMPRSS2, PARP8, PRSS3, SVIL, IL1R1, IGFBP2, AKR1C3, SDC2, ZNF277, ELF3, DERA, AREG, ZNF395, LITAF, COL9A2, ANXA3, SSX2IP, ADD3, PSD3, SEMA3C, OXA1L, GNAS,
ITGA6, LGR5, TMPRSS4, CSRP2, AGR2, AOPEP, PLAT, P4HA2, MMP9, IFRD2, GSDME, WLS, ISLR, DNAJB2, CAMK2N1, PDE8A, LARP6, METRN, WWTR1, IGFBP1, TNIP1, PALLD, PLIN1, HOMER2, PSAT1,
GRB7, BNIP3L, F2RL1, COL15A1, EHF, LOX, GRB10, PSCA, SMC1A, FA2H, ZEB1, ALDH3A1, ATXN1, COL6A1, TMEM158, CLDN3, SHB, MFAP2, LAMB3, SLC38A1

Down-regulated or lower (245):
AAMDC, ABCA8, ACACA, ACAT1, AGT, AGTR1, AIF1, AKT1, ALG8, ANOS1, APOBEC3G, APOC1, AQP9, ARHGEF10, ARL5A, ARL6IP1, ARMCX1, ARMCX2, ASCL1, ATP5MF, ATP6AP1, ATP6V1B2, AZU1, BAZ1A, BBOX1,
BEX1, BIRC5, C1QA, C1QB, C6, C7, CALCA, CALCRL, CCL8, CCN3, CD163, CD36, CD59, CD8A, CDH2, CFB, CHORDC1, CLDN10, CLIC5, CLU, COQ10B, COX16, COX7A1, CPA3, CPB1,
CTSH, CX3CR1, CXCL2, CYB5A, CYB5R1, CYBB, CYP11A1, CYP4B1, CYP51A1, DDX10, DDX3Y, DHCR24, DHCR7, DHDDS, DPP4, DSP, DYNC1LI1, E2F2, EAF2, ECM2, EDNRB, EGR1, EIF1AY, EIF5, ELOVL4,
FABP5, FABP7, FASN, FASTKD5, FCER1G, FCGR2B, FCGR2C, FCGR3B, FCN1, FDFT1, FDPS, FGF9, FKBP11, GAL, GLRX5, GLUL, GMFB, GRWD1, GSTA4, HMGB3, HMGCR, HMGCS1, HOPX, HPGD, HSD3B2,
HSPA12A, HSPA14, HSPA8, ID4, IDI1, IFI27, IFI30, IFI6, IFIT1, IFIT2, IFIT3, IFIT5, IFITM2, IGHMBP2, INSIG1, IP6K2, IRAK1, JCHAIN, JPT1, KDM5D, KRT13, KRT6A, LAMP3, LARP4, LCK,
LDB2, LDLR, LDOC1, LPAR6, LSM1, LST1, LTF, LYST, MAMLD1, MCOLN1, ME1, MMADHC, MNDA, MPP1, MRPS30, MS4A4A, MSMO1, MT1E, MT1F, MT1G, MT1H, MT1HL1, MT1M, MTCL1, MTMR6,
NAA15, NCF4, NDUFAB1, NEU1, NKG7, NME5, NOL3, NPL, NPY1R, NPY5R, NRIP3, NSDHL, OBSL1, ORC4, PAK1IP1, PAPOLA, PBX3, PLSCR4, POLR2L, PPBP, PPIF, PPP2R3C, PSMA6, PTPRE, PUF60,
RAE1, RAI2, REEP5, RET, RGS1, RNASE2, RPS4Y1, RRP15, S100A8, S100A9, SAMSN1, SC5D, SCD, SELENOT, SERPINB2, SERPINB9, SERPING1, SFPQ, SFTPA2, SFTPB, SFTPC, SFTPD, SGMS1, SHLD2, SIVA1,
SLC15A2, SLC22A4, SLC30A1, SLC47A1, SLC4A4, SNX11, SPINK5, SPRR1B, SQLE, SSR4, STARD7, TARP, TCTA, TENM1, TFB2M, TFEC, THAP12, TIMM13, TIMM17A, TIPARP, TLK2, TLR4, TLR7, TMEM176A, TMEM176B,
TMEM267, TPSAB1, TPSB2, TRAPPC3, TRIM21, TUBB4B, TXNDC9, TXNL1, TYMP, UQCRFS1, VAMP5, VAPA, VBP1, VEGFC, VPS4B, VRK3, WDR7, ZBED2, ZMPSTE24, ZNF544

Gene set: AMG-9810
